# CRCGN011_HEPG2_24H:I10

Organism: Homo sapiens
Source: Harmonizome dataset Carcinogenome Chemical Perturbation Carcinogenicity Signatures
Set type: small molecule perturbation
Association: gene-small molecule perturbation associations by differential expression of gene following small molecule perturbation
Measurement: gene expression by L1000 assay

ITE 2.62 um perturbation at 24 h in HEPG2 (Carcinogenome)

Increased expression (63):
PFKL MSRA MOK BZW2 PPARG P4HTM CARMIL1 CBR1 ABCC5 MYLK RPP38 SNAP25 PWP2 EZH2 PRAF2 RAB11FIP2 NUDT9 BIRC2 RRS1 VAT1 GATD3 GSTZ1 RAB21 CHN1 ARHGAP4
UBE2G2 PHKA1 MVP POLR2K PLSCR3 MZT2B UBE2L6 PTTG1IP FAH SLC12A7 MZT2A ADGRE5 HSPA14 KCTD5 PCNT ANXA4 KCNH2 IFI35 PPP2R1A DDX19B HPRT1 NMU CAMK1 SMIM29 IGFLR1
PTPRK TESK1 ZFP36 ACTR1B CTSL SMARCB1 TNFAIP8L2-SCNM1 RFXANK NOSIP CEBPD AP2M1 USP5 MTMR14

Decreased expression (84):
LDHD, NFKBIA, SLC5A6, PSRC1, FASTKD5, ARFIP2, IARS2, SLC7A5, DNM1L, HSD17B11, EIF5, ADI1, GNAS, PDHX, TLE1, FDFT1, PCNA, VDAC1, SLC25A13, GAGE1, PHF21A, PREB, APIP, GPR22, MAFK,
RERGL, AZGP1, EHF, KIAA1549L, TRIM49D2, ACTR5, B4GALT6, C1RL, SLC6A15, LRRC32, STRA6, QSER1, CAPRIN1, NBPF19, ITGB1BP1, CNKSR2, PUM2, FPGT-TNNI3K, EXT2, PPP2CA, MAGEA11, ANKRD17, CDH10, NBPF10, TRAF6,
RAD51C, CCN5, CLCN6, HEATR1, TTBK2, KRT12, CDH9, ECM2, CHI3L1, NAT10, SAGE1, FRRS1L, WDR19, PALMD, OSBPL9, NCOA6, BCR, FGF7, TSPAN5, CDH20, TRIM44, SMAD2, FBXO3, RNFT2, ZNF529,
NFIB, ITGAM, MSH4, PDGFRB, GPR85, FAM53C, MTUS1, SEMA3G, HMGCS1
